CPC019 A375 6H-BRD-K98824517-10.0
Homo sapiens, Enrichr library LINCS L1000 Chem Pert

Set type: genes differentially expressed after treatment with a drug or compound
Resource: https://clue.io/

Up-regulated or higher (234):
OR10H2, GTF2H2B, FLJ42627, ALDH3A1, AGO2, ITGA6, HLA-DRA, CDKN1C, ARMC1, ITGA5, DHX9, ENPP1, CYLD, CA14, GTF2E2, FAIM, OAT, ADAMTS7, EI24, COPZ2, TCERG1, ARHGAP33, CHMP1B, HNRNPAB, FN1,
EPS8, BCLAF1, PAGR1, UBE2C, BRS3, RAB3GAP1, DCAF11, AKR1B1, COLGALT2, KCNJ12, TLCD3A, ZNF148, ATP11A, AOX1, CDKN2D, VAV3, ATP5F1D, ADAM11, BCL10, GYS1, B4GALT4, REEP5, APBA1, ADRA1A, NPAT,
TAF1A, CYP51A1, PTPRF, PAIP1, CD44, DPM2, CASQ1, CAPG, CFH, APOE, PLS1, PTK2B, PRCP, HNF4G, KIRREL1, ATP1A1, TM4SF1, ENDOU, SLC14A2, FAM149B1, SIRT3, ATXN2L, ARL8B, GALNS, DCAF6,
NPBWR2, PSME4, IVNS1ABP, KHDRBS3, MAPRE3, DHPS, CAPN10, TCP10L3, GCLC, CNMD, BIN1, DUSP5, ADCYAP1, BMP10, NPY, CPN2, EPHA3, PLPBP, TMCO1, KCNQ1, NABP1, C1orf35, EPOR, ABR, ITGA2B,
CDC14B, ABCF2, DDX18, ST6GAL1, CLDN15, ZNF512B, NPTN, MTERF3, CCND1, DTNA, ANKRA2, CLPB, TGFB2, SMC1A, ABCA6, IL13RA1, OGFRL1, DMWD, IGKC, REG1CP, AURKA, AK2, EZH2, CEP72, ERG,
HAVCR1, LAMB4, NOTCH1, ITGA4, CACNG4, MYOZ2, ATP2C1, PKP3, ARIH1, ATXN10, CPD, OTOF, KIF5C, KNL1, FBXL12, GAPDH, APMAP, ZKSCAN5, CCL25, PAX4, KCNF1, GNAI3, C11orf71, SLC5A6, EN1,
SPAG7, GABRB3, CDC40, ARRB2, HDGFL3, H4C4, NOSIP, DTL, HUS1, NR2F6, CARMIL1, PLCE1, KLHL35, SORBS3, ABCA5, CERS4, C1QA, KAT7, PTPN21, JPT2, CCDC144A, CCND2, HOMER2, ATG5, LOX,
SMNDC1, UTP14A, WASHC3, CLN8, MPC2, NR0B2, BAP1, FOXC2, DNAI2, NOS3, AASS, ESR1, CAPRIN1, LAP3, FLNA, CALM3, IL16, IGHM, NR0B1, DDX52, PPIL2, CCKBR, GPR107, NPHP4, CLCNKB,
PMP22, DNAH6, MAP2K5, TSKU, CEP76, AP2S1, CCR9, ARHGAP19, CST8, PNLIPRP2, MIS18A, ZNF586, FGF5, CCDC59, ASIC2, PGAM1, PRY, BATF, EIF1AX, HSP90B1, DICER1, CACNG5, AQP1, ARID5B, PRPF18,
UBQLN2, TWF2, CHD8, AKT1, FZD3, ZC3H7B, DDB1, ARHGAP35, GLP2R

Down-regulated or lower (42):
DDX19A, AHI1, CREBZF, AKR1C1, EPHB1, BMP4, TNFRSF4, ATXN1, CACNB1, CACNA1S, LIG3, ARL3, COX11, EGFR, MELK, CHN2, NGRN, JMJD6, API5, IDH2, ATP5MG, WDTC1, UBE2J1, ABCD1, CHEK2,
ASAP3, ARHGAP25, KRAS, NPRL2, ADCK2, DEFB1, B4GALT7, MVB12B, CASP3, NTRK2, SLC35A1, ATP2A3, LMF2, KRT31, CCDC33, GNAT1, CCDC28B
